Gene set: INSR knockdown 96h HCC515
Species: Homo sapiens
Database: Enrichr library L1000 Kinase and GPCR Perturbations
Set type: genes differentially expressed after knockdown, knockout, mutation or overexpression of the named gene
Resource: https://clue.io/

Up-regulated or higher (300):
NCOR2, CCDC144A, SCN10A, ZSWIM1, NACA2, ATP8B1, MAPKAPK5, PIN1P1, MAGEA8, MLLT10, GLP1R, PDE6C, CRK, SIGLEC6, TRPC5, CRHR1, GLI2, ANKRD36BP2, LRCH1, SEL1L, PAK1, ZFP69B, CIB2, OPRM1, CYSLTR1,
POU2F2, DIP2A, SLC25A42, LOC92249, SNAP25, ZNF268, ADGRB3, ZNF480, ASB7, KRT19P2, MAGEB4, HSD17B3, NOCT, MFSD6, TAF6, WWC2, RAB28, EPHA5, CDK13, PPAT, GATB, NYX, TLX2, FBXO4, PML,
THAP9, NDUFA5, ARFIP2, EXTL1, LAGE3, IVD, ANKMY2, ERCC2, SH2B1, TRGV5, METTL2B, ABHD18, NDUFAF7, MASP1, FCGR1A, MAP4, PBOV1, SATB1, CUX1, MCF2L2, NOD1, ALG8, AFAP1, MORC1, EVPL,
POLM, HIPK3, LIG3, E2F5, CCDC181, SBNO2, CDK10, PPT2, TM9SF4, PI15, SPTLC2, CANT1, SPAST, LOC100505960, PRX, ADGRV1, SAFB, IFT54, OR2F2, IFNA8, PPP1R3D, PRKACG, LIPA, ACSL3, SLC4A8,
ITFG1, SP2, PIGP, GARNL3, CCNG2, PRKD1, CNTN5, POLR2J2, RNF187, AFF3, AFF4, PCDHB17P, POU2F1, UBQLN4, GNAT3, MRM3, PROZ, PDE3A, TPMT, TMEM238L, ADGRE1, KCNK15, YIPF4, GTF2I, SCAI,
S100A2, LINC00837, PLEKHA2, NOC4L, ANKRD26, RAVER2, PKIG, PLD1, POU2AF1, CELF1, DOP1B, ZNF780B, MLNR, ENG, RXFP3, KRT34, RBMS2, EPN1, TBCE, SENP6, HACL2, MTMR1, VPS53, PPP1R7, CYP4F2,
SDF4, GALNT7, INSL3, USP6, UBR5, LRRC32, MAL, HINT1, SRC, PRDM13, NCLN, PTRH2, CDH4, GRTP1, ZBTB33, GPR173, CARTPT, LRAT, DYNC1I1, TRAF4, ALDOC, RRAS, NCK2, NUMA1, TBC1D2,
ABCB4, DUSP3, ANGPTL8, RASAL2, LINC01711, RHOB, COX10, ABCF2, VPS26C, KIF3C, IGF1R, NMBR, MCPH1, GUCY2D, PPEF2, NECAB3, FOXD3, LMTK2, SRSF2, ADAM22, ACOX1, LOC100287387, KCNA10, ASAP2, MRPS12,
MRTFA, ULBP1, FGF12, BPY2, SCAND2P, DMC1, CAPN10, NIPBL, NPDC1, TSLIG2, MCF2, PAPOLG, YAP1, NUP160, GNRHR, SLC35F5, POLR1F, RHBDD3, CCDC22, EFNA2, SPATA1, TRIM21, MED27, VN1R1, GPR135,
F2, KAT2A, SCN11A, GABRR1, CFAP46, PPP2R1A, PILRB, DYM, HERC4, ZNF205-AS1, PRDM8, ZNF81, MTRF1L, PLAT, BMP8B, GNGT1, TLR7, LGSN, UNKL, NOL10, PCM1, PNMA2, TAS2R14, ARK2N, KDM4D,
SCRIB, DCC, AP4E1, ZNF355P, IL9R, MGC13053, SLC12A4, SERPIND1, NAP1L2, TUBG1, SCRT1, EEF1AKMT2, CORIN, CDH6, FETUB, ZNF638, ARFGAP1, TRIM15, SYK, CDC14A, STEAP4, GFM1, MAPK14, METTL16, ZNF674,
CARM1, CNOT4, SCG2, ENSA, ABCD2, ELP3, TMA16, ARRB1, KIF24, LCMT2, GSTZ1, FRMD4B, NDC1, GLP2R, CHRNA10, SLC25A31, FASTKD4, TFEB, H2AC4, PRR3, GALNS, PPIP5K1, HHIPL2, ID2B, TBX2

Down-regulated or lower (300):
NEUROD4, FLI1, OR2H2, IGHG1, BCAS2, TEDC2, VENTXP1, LENEP, SLC4A7, TPM3, PPM1B, LOC145678, UNC93A, CCDC85B, FOXI1, USP9Y, GRIK4, LOC729799, POU6F1, CEP83, LOC100128640, GNAS, TNFSF15, CASP5, KRTAP4-7,
IL20RA, DGCR5, TRPM6, CCDC106, TAF7L, FEM1C, LILRB3, AGXT, FN3K, ADAMTS8, KLRF1, POLR1C, FMO6P, GDAP1L1, TRPV5, USP19, FBP2, DSG2, YJU2B, OR5I1, MAP1B, RORC, RPL17, KRTAP1-3, TRAF3IP3,
AZI2, CNGB3, GRIN2B, DSTNP2, SLC13A3, CEBPA, TNXB, GAP43, CLCNKB, MOB1A, RRH, NDEL1, NOL4, KIFAP3, TTC13, ZKSCAN3, RBBP6, DNASE1L1, LILRP2, CLN8, PRR4, MUSK, CD80, PACRG, CASR,
HGFAC, CNDP2, UBE3A, UBXN4, CYTH3, KCNQ1DN, METTL9, HTR3B, CD6, LAIR2, HPN, PSMC1, TAL1, KALRN, DKFZP434C153, ANO1, PIK3C2G, CASP7, KRTAP9-9, ZNF75D, FBXO40, MITF, SP3P, SLC22A6, TACR1,
MYOZ1, DFFB, SH3BP1, CYP2A7, KLF10, IAPP, KIF21B, ZNF248, SAP30L-AS1, DNAJB14, FAM131A, ULK2, GMEB2, GPR31, GFOD2, NSG2, MRPL20, SUPT3H, ATG10, PRODH2, CDHR1, COIL, HOXB8, PHF24, ESR1,
SOCS3, XIAP, SERGEF, TPO, CSRP1, TLE1, VPS4A, HAND2, MATN1, RPS15, CNTN2, CMKLR1, OR10C1, TACC1, LY96, CACNA1F, IL36G, PDE7B, CRADD, BAZ2A, DPYS, H2AX, SBNO1, FNDC4, UQCR10,
PTPN14, PICALM, TM2D1, HNRNPL, TARDBP, MYF6, AGPAT4, COL14A1, CXCR4, C1D, ADRB1, UBXN1, GCM1, C3orf36, ARHGEF15, SLC25A23, DCLRE1B, DKFZP434A062, IGH, PICK1, FOXF2, IL23A, EYA3, LILRB1, C1orf21,
SSTR3, PRPF4, TBX4, SRPRA, CFAP410, VPS37C, LGALS9, FOXE3, EMILIN1, SUSD5, PAMR1, ADCY10, KSR1, MATCAP2, ANKRD1, PCSK2, TRA2A, LIPF, SEC14L4, PAIP2B, ADGRL2, LRRC23, PRY, FER1L4, OR12D3,
PDE10A, NT5E, AUNIP, TNFRSF10D, ZNF280A, NDP, RPS23, CPAP, BCAR3, PPP2CB, SCTR, NTSR1, RNF41, ADAM18, WHRN, IL36A, SLC5A2, SNAPC2, KLHL35, PIP4K2A, MTMR6, MC1R, IL19, CYP27A1, PART1,
KPTN, MYL10, MT4, CYLC1, VGLL4, RSU1, CRBN, RSPH6A, FGF16, LRRC3, METTL13, USP29, SZRD1, IFNA16, PIAS1, TMEM74B, SPEF1, PAPSS1, CDKN2A-AS1, PTGER4, LOC441601, CDIP1, ATXN1, CRYGA, CIAPIN1,
MMP27, MAP4K3, CYP2C19, DAPP1, DNA2, C2orf68, PVT1, SLC5A4, DNAJC8, PROS1, TFIP11, FOXL1, PRLR, SPART, LY9, BTN2A1, PRB1, RGR, OR52A1, IGHMBP2, HBBP1, KRT35, KRT32, NMUR1, THRAP3,
HS3ST3B1, LILRB2, GPC4, RABL6, RAD21L1, KRT31, C14ORF56, CDSN, F2RL3, RBM12B-AS1, OGFR, NUP214, SLC22A8, DUS2, C1orf105, DNASE1L2, EVX1, BOK, CHRND, PTPN22, PLEK, SLC6A5, CDC25B, PRRG2, COPS8
